Gene set: Loxoprofen-18 mg/kg in Corn Oil-Rat-Kidney-1d
Species: Rattus norvegicus
Database: Enrichr library DrugMatrix
Set type: genes differentially expressed in rat or human cells and tissues after a compound
Resource: https://ntp.niehs.nih.gov/drugmatrix/

Up-regulated or higher (307):
Acadm, Acads, Acox1, Acyp1, Adam15, Adi1, Adora3, Ahcy, Aif1, Akr1b1, Akr7a3, Akt1, Alad, Anapc2, Ankrd13c, Anpep, Anxa5, Ap2m1, Apoe, Apoo, Aqp4, Arf4, Arfgap3, Arfgef1, Arl6ip5,
Aspg, Atp1b1, Atp5mc2, Baz1b, Bckdk, Bex3, Bkgd, C13h1orf115, C1h11orf58, Calb1, Calm2, Canx, Cav1, Cbs, Cd63, Cd74, Cdc42, Cdh1, Cdhr5, Cdk11bl1, Cdkn2c, Cdv3l1, Cert1, Cfl1, Chd1l,
Chkb, Clcnka, Cldn3, Clk4, Cltc, Cnn3, Coa5, Col6a3, Commd6, Comt, Copa, Cops4, Cox5a, Cp, Cpt1a, Cryab, Cs, Ctbp1, Cubn, Cx3cl1, Cyp2e1, Cyp4a8, Dcn, Dek, Dhtkd1,
Dnmt1, Dpp4, Dsp, Dstn, Dusp7, Dynll1, Eif3h, Eif4a1, Eif5b-ps1, Emc10, Enpep, Ephx1, Ephx2, Eps8, Etnk1, Fastkd2, Fat1, Fbln5, Fbxw5, Fem1b, Fhl1, Fkbp5, Fmo1, Fmo3, G6pc1,
Galnt11, Gclm, Ggh, Gk, Glod5, Glul, Grn, Gsr, Gstm1, Gstp1, H1f0, Hadh, Hddc3, Herpud1, Hipk1, Hk1, Hmga2, Hmgn1, Hmgn3, Hnrnpm, Hp1bp3, Hsd17b1, Hsd17b10, Hspa2, Hspa5,
Hspa8, Id1, Ifngr1, Inhbe, Irak1, Irf2bpl, Irf7, Itprid2, Ivns1abp, Kdelr2, Klc4, L1cam, Lamp1, Ldha, Lgals3, LOC103690178, LOC690109, Lrp2, Lrpprc, Lsm5, Ltbp4, Lypla2, Macroh2a1, Maf, Marchf6,
Mbtps1, Mdh2, Me1, Mgst1, Minpp1, Mlycd, Mogs, Mpst, Mrfap1, Mrps30, Mtarc2, Mtmr6, Mtss1, Mxd4, Myh9, Nap1l4, Nat8f3, Ndel1, Ndufb11, Ndufb8, Nedd4l, Nedd8, Nfe2l2, Nherf1, Niban2,
Nipsnap1, Nit2, Nlgn2, Npc2, Nudt4, Numb, Odc1, Pacsin2, Pcbp1, Pcca, Pccb, Pcolce, Pdzk1ip1, Pecr, Pgam1, Phb2, Plat, Plpbp, Plpp3, Pmp22, Pnpla2, Popdc2, Ppfia4, Ppfibp1, Ppp1cb,
Ppp1cc, Ppp1r1a, Ppp2cb, Prdx1, Psmd2, Ptcd3, Ptprj, Ptpro, Pum2, Pyroxd2, Rack1, Rapgef5, Rb1, Rbm10, Rbm8a, Ren, RGD1561181, RGD1564906, Rhcg, Rheb, Rnaset2, Rnf19a, Rnf5, Rpl10, Rpl32,
Rpl6, Rps15, Rps19, Rps6, Rpsa, Rraga, S100a4, Sdcbp, Sec23b, Selenop, Sephs2, Serp1, Sh2b1, Shank3, Shmt2, Slain2, Slc12a2, Slc22a12, Slc25a3, Slc25a4, Slc25a45, Slc2a2, Slc37a4, Slc3a1, Slc6a8,
Slc7a7, Slco1a1, Slco1a8, Smad4, Smim7, Smpd1, Snx3, Sod1, Spag9, Sparc, Sparcl1, Sptbn1, Srsf11, Srsf5, Ss18, Sult1a1, Sult1c2a, Tacr1, Tardbp, Tbce, Tent4b, Tff3, Timm13, Tle5, Tm9sf2,
Tmed9, Tmem14c, Tmem150a, Tmem176a, Tmem50a, Tns1, Tollip, Tpd52l2, Tpt1, Trak1, Tubb4b, Txnip, Ubald1, Ubqln1, Ubr5, Ugdh, UGT1A6, Upb1, Uqcrc2, Usp2, Vdac2, Vegfa, Vim, Vps51, Xpo1,
Yipf5, Ywhah, Zc3h15-ps3, Zfp36l1, Zfp36l2, Zfp469, Znrf1

Down-regulated or lower (293):
Xylb Mgat3 Mrps24 Gbe1 Mtch2 Dhrs11 Atp5mc1 Egf Tceal9 Prss8 Mrps35 Cops9 Uqcrh Msrb1 Pnp Mat2b Gsta2 Micos10 Ddc Slc22a18 Eef2 Ldhd Sesn1 Sod2 Timm21
LOC100910973 Psph Dio1 Tcea3 Pck1 Napa Eif4g2 Macrod1 Tgoln2 Pkig Fam98a Cltrn Ethe1 Plau Cstb Thnsl2 Tpm4 Hspe1 Fuom Pttg1ip Lamtor2 Psma1 Hbs1l Rps20 Sert1
Tmlhe Atp6v1a Sdhd Alas2 Pah Hao2 Clp1 Scnm1 Akr1a1 Bach1 Nek7 Rps8 Washc3 Sumo3 Acta2 Aadat Ca2 Epcam Psme1 Cmpk1 Sar1b Crym Iah1 Higd2a Ldhb
Nnt Atp6v0b Babam1 RT1-Da Pfdn1 Zfp746 Itm2c Nrep Cox14 St3gal6 Kiaa1191 Rin2 Slc22a1 Gdi2 Hibadh Pts Farsb Tprg1l Arhgap8 Nr1h4 Ubl4a Fxyd2 Ctsh Dmac1 Fth1
Mrpl15 Mrps7 Pfdn5 Slc7a12 Wfdc2 Atp13a1 Timm17a LOC685548 Maf1 Spcs3 Psmc1 Tmem50b Ppa1 Mrpl9 Aldh6a1 Ndufs2 Uap1l1 Ndufb7 Sdhb Dao Slc6a18 Hoga1 Dusp3 Nme2 Rps10
Hdac6 Asic3 Plac8 Ppp2r1b Calm3 Acadl Ndufa5 Tbca Cpne3 Selenoh Polr2c Ddx6 Park7 Snx5 Rps17 Slc22a2 Thada Cisd1 Isoc2b Prdx2 Atp5f1a Anapc15 Krt7 Dpp7 Haao
Kcna2 Eif2s1 Exosc5 Atp6v0e2 Mpc1 Stmn1 Bsg Rhoc Defb1 Atp6v1c1 Nr2f6 Lactb2 Pacc1 Cycs Fbxo9 Stx7 Emcn Bri3 Slc16a1 Mcee Acss2 Ibsp Vdac3 Mrpl28 Dcxr
Ndufs7 Echs1 Gabarap Glyatl2 Aspa Ezr Gamt Amfr Rpl35a Abhd14b Puf60 Btf3 Tmem147 Ak3 Khk Sae1 Grhpr Tsc22d1 L3hypdh Txn1 Hsbp1 Slc25a10 Rpl12 Umod Atp5f1c
Pllp Pdcd6ip Map4k3 Pdzd11 Cul3 Trim28 Psmd3 Mpp1 Ndrg1 Immt Sc5d Copz1 Lrba Cotl1 Gpx3 Stmp1 Srrm2 Polr2i Id2 Dram2 Fcf1 Plbd2 Atp5mc3 Dhrs1 Septin4
Adprs Tpp1 Adss2 Rab29 Anapc11 Tsen15 Faap24 Churc1 Pklr Calml4 Nit1 Lamtor3 Mif Med25 Cyb5a Acaa1b Trappc1 Tmed2 Clpx Eef1b2 G0s2 Bmal1 Tnfsf12 Lamp2 C18h18orf32
Agxt2 Pabir1 Gapvd1 Ncln Cryz Espn Pmm2 Mrps16 Pnpt1 Mrps5 Perp Prodh2 Wls Mbd3 Hcfc1r1 Taldo1 Guk1 Psat1 Cmbl Wdr13 Grpel1 Prelid1 Folr1 Acaa2 Bdh2
Acadvl Ran Zfand6 Gadd45gip1 Glod4 Rpl23 Prph Manbal Rtl8a Dapk1 Pdia3 Cela1 Bckdhb Gng13 Nudt16l1 Qki Rbpms2 Ndufb5
